Organism: Homo sapiens
Source: Enrichr library RNAseq Automatic GEO Signatures Human
Set type: genes differentially expressed between conditions of a GEO RNA-seq study

Up-regulated or higher (250):
ABCA3, ABCA8, ADAM11, ADAMTS19, ADAMTS8, ADAMTS9, ADGRB1, ADGRB2, ADRB3, AFF3, AKAP12, AKAP19, ALX4, AMBP, AMHR2, APLP1, ARHGAP11A, ARHGAP24, ARNT2, ASPNAT, ASXL3, ATOH8, ATP1A2, ATP2B4, ATRNL1,
BEAN1, BMP2, BMP3, BNC2, BST2, BUB1, BUB1B, CA11, CACNA1H, CACNA2D2, CAND2, CBX2, CCBE1, CCNA2, CCNB1, CCND3, CDC20, CELF2, CENPF, CKAP2L, CNTFR, CNTN4, CNTNAP1, CNTNAP4, COL22A1,
COL25A1, COL2A1, CRMP1, CTTNBP2, CXCL12, CYP4X1, DAAM2, DACT3, DDX10, DENND2A, DLG2, DNAJC6, DRD1, EDN3, EDNRA, EFNA5, ELN, EPB42, F8, FAM13C, FAT3, FNDC5, FRMD4B, FXYD7, GAL3ST3,
GASK1A, GPM6A, GPR158, GPRASP1, GREB1, GREM1, GRIA2, GRIA4, GRIK5, GRIP1, GSE1, GSTM2, GTSE1, HCN1, HGF, HHIP, HIF3A, HMCES, HNRNPA1, HOXB9, IGLON5, IL11RA, INSYN2A, IQGAP3, ITIH2,
ITLN1, ITPRID2, JAG1, KCNA4, KCNA5, KCNMB2, KCNN3, KIAA1210, KIAA1549L, KIF11, KIF1A, KIF20A, KIF23, KIF2C, KIF4A, KIFC1, KLHDC8A, LGI1, LGI2, LMNB1, LOXL3, LPCAT4, LRFN1, LRRC20, LRRC4B,
LRRC55, LRRN3, LRRTM1, MAMLD1, MAP3K12, MAPK4, MCC, MEDAG, MICAL3, MKI67, MPPED2, MYBPHL, NASP, NCAM1, NCCRP1, NELL2, NHSL2, NLGN3, NMBR, NPHS1, NPR1, NPR3, NSD2, NUSAP1, PBX3,
PCDH17, PCDH9, PDE11A, PDE9A, PDGFD, PDGFRA, PENK, PER3, PGM5, PHLPP2, PLCXD1, PLEKHO1, PLK1, PMP22, PNMA8A, PPM1E, PRC1, PRG4, PRRX1, PSIP1, PTGDR2, PTH1R, PTN, PYGM, RAB11FIP2,
RAB3IL1, RACGAP1, RASL12, RASSF8, RBP7, RELN, RERG, RGS7BP, RHOJ, RIPOR3, RP5-862P8.2, RTN4R, SBSPON, SCG5, SCN2B, SCN7A, SCNN1G, SCUBE3, SDK1, SEMA5B, SEMA7A, SERPINI1, SFRP5, SGK1, SH3KBP1,
SHOX2, SLC18B1, SLC24A3, SLC8A2, SLITRK2, SLITRK4, SLITRK5, SMAD6, SMAD9, SOSTDC1, SPAG5, ST6GALNAC3, STX11, SVIL, TBX18, TBX2, TCEAL7, TENM4, TERF1, TF, TFPI2, TGFB2, THBD, THBS4, THSD4,
TLL1, TMEM108, TMEM131L, TMEM221, TMTC2, TNK2, TNRC6C, TOP2A, TPX2, TRABD2B, TRAF5, TRIB2, TSPAN7, TVP23A, UBA7, UBE2C, UNC5C, VSNL1, VSTM2L, WNK2, ZC4H2, ZFPM2, ZNF385B, ZNF385D, ZNF521

Down-regulated or lower (250):
ACTN1, ACVR2A, ADGRG1, AEN, AFP, AGR2, ALDH1A1, ALDH1A3, ANXA1, ANXA2, AP1M2, APOL1, APOL6, ARID3A, ATP10A, BMP6, C19orf33, C1GALT1, C1orf116, C1R, C1S, CADM1, CALM2, CASK, CASP4,
CAVIN3, CCDC184, CCDC71L, CCL2, CD55, CD82, CDC50B, CDKN1A, CDKN2A, CDKN2B, CEMIP2, CFB, CFH, CGREF1, CHAC1, CHRDL2, CIB1, CILP, CLDN4, CMKLR1, COL12A1, COL15A1, CPA4, CPZ, CRABP1,
CSMD2, CTBS, CTNND2, CTSH, DCN, DIO3, DPEP1, DPP10, DPP4, DRAM1, DUSP6, EGFL6, EGLN3, EGR2, ELF3, EPAS1, ERBB3, ERG, ERRFI1, F11R, F2RL1, F3, FABP7, FAP, FBXO2,
FIBIN, FLT1, FMOD, FN1, FOXF1, FRMD4A, FRZB, FSTL3, FTL, FXYD3, GALNT2, GALNT3, GALNT5, GAS7, GBP2, GCNT1, GDF15, GDF6, GFPT2, GLDC, GLIPR1, GLP2R, GLRX, GPX1, GREM2,
HERPUD1, HEXA, HLA-A, HLA-B, HLA-C, HLA-E, IDS, IGFBP7, IL20RB, IL4R, INHBE, IP6K3, ITGA11, ITGA2, ITIH5, ITPR2, ITPR3, KCNK12, KCNK6, KCTD16, KDELR3, KIAA1217, KLHDC7B, KSR1, LAD1,
LAMB3, LAMC2, LGR5, LIMA1, LIMK2, LIPG, LLGL2, LMCD1, LMO7, LOX, LOXL2, LPCAT2, LRATD1, LRIG1, LRRC32, LUM, LXN, LYPD1, MAL2, MALL, MAN1A1, MAP7, MAPK13, MARVELD3, MECOM,
MFAP5, MISP, MLC1, MMP2, MT2A, MVP, MYH14, MYO10, NALCN, NCOA7, NEDD9, NHS, NIBAN1, NNMT, NOX4, NRIP3, NUCB2, OGFRL1, OLR1, OSMR, OSTF1, P4HA1, PAMR1, PAPSS2, PAX6,
PCDH10, PDLIM1, PID1, PLOD2, PLPP4, PLTP, PODN, POLR2K, PRDX4, PRSS12, PRSS8, PTP4A1, PTS, PTX3, PXK, RAB25, RARRES1, RBM47, RCN3, REXO2, RND3, S100A14, S100A6, SAMD9, SEL1L3,
SERINC2, SERPINB8, SERPINE1, SERPINE2, SERPINF1, SGMS2, SIK1, SIL1, SIPA1L1, SLC16A3, SLC1A1, SLC1A3, SLC22A23, SLC2A1, SLC43A2, SLC46A3, SORL1, SP100, SPAG1, SPARC, SPON2, SPTBN2, ST14, ST6GALNAC1, STC2,
STEAP3, STXBP6, SVEP1, SYTL2, TAGLN2, TBC1D2, TENT5A, TGFBI, TGFBR2, THBS2, TIMP1, TMC4, TMPRSS4, TNFRSF12A, TNFSF4, TRIM22, TSPAN15, TTR, TXN, TXNDC5, TYMP, VCAN, VTN, WIPI1, WNT2

Gene set: Specifying Anterior Streak Yap1 GSE121877 1
Study: GSE121877
